DNASE1L2
Homo sapiens, CM4AI KOLF21J CRISPRi Gene Perturbation Atlas, Harmonizome

Up-regulated genes (186):
GLP2R, ACO2, OXGR1, SPDEF, TNFRSF9, SFTA2, ACKR4, TNNI2, ADGB, CMTM2, TYR, RIN1, ADAM18, RSPH3, CAB39L, GOLGA8S, AFM, FNDC8, APOA5, SLC38A11, SLC28A3, HDC, DPPA3, EPPIN, NIP7,
PNN, KCNA7, ZSWIM5, ZCCHC12, PAOX, TRPM8, CDH5, ERFL, SLC30A4, OR51T1, HNF4A, GPT, GOLGA6A, SHE, KHDC3L, DLL4, SLC26A1, CAMP, CEBPE, CACNA1G, DDN, CGN, SPI1, TMC3, WFDC5,
ADGRE3, TEX46, ADGRA1, TEX48, USP37, ZNF514, IFT70A, MOV10L1, FATE1, MS4A12, POU2AF2, CAMK1D, INHBA, TIGIT, DEFB108B, HORMAD1, AP1AR, SLAMF7, KLK3, MYMK, FAF2, QNG1, PRL, GPAT2, LRRC8B,
ALPK2, CRACDL, LPAR1, TRIM15, P2RY2, FBXO47, DDX4, C8orf74, CARD9, GJD4, AP1G2, CIMAP2, OR2T8, DIRAS2, CPED1, IRX4, ARPIN, NDRG1, SKOR2, APLN, GPRC5A, FOXP3, MLC1, PI4K2A, FOSL2,
NMUR2, TGM4, OAZ3, CCNI, TMEM184A, ATG4A, C17orf113, EPCIP, PTX3, BMP3, GRXCR2, SVBP, PGA3, LHFPL6, OAS2, RBM24, ANXA10, CSF3R, GPR25, TM4SF20, AGAP2, FAM90A11, TREX2, SPDYC, TBC1D26,
SEC31A, CRB1, RAB44, CXCL13, BTBD19, RNASE6, PLA1A, OR1C1, FAM221B, RNF113B, DLK2, AKR1C2, C1orf232, OR2A12, ADAMTS10, OR2B6, ACTL10, GNG5B, TBC1D21, GPR22, RNF17, KIAA1755, CYP4A11, MYOT, C1QL2,
HAND1, TEX35, CHCT1, CIDEA, VSTM2A, EIF4G1, EMP1, PDCD1, CFAP97D1, SGCA, PRSS38, HPCAL1, XAF1, GDPD2, KLHL10, FCER2, PTPRQ, PCDHGB2, SPATA22, VSX1, PRSS22, CD53, MAJIN, GJC2, MYH7,
SELPLG, MRGPRX3, PDE6A, CSNK2A2IP, VWA3B, CEP162, BARHL1, LSR, SRMS, NIPAL4, NPY1R
